Organism: Homo sapiens
Source: Enrichr library LINCS L1000 Chem Pert
Set type: genes differentially expressed after treatment with a drug or compound
Resource: https://clue.io/

Up-regulated or higher (200):
ABR, ACD, ACSF2, ACTB, ACTG1, ADCY2, ADCYAP1, ADH5, AK2, AKR1C2, ALDH18A1, ALDH1L1, ALDH3A2, ALG12, ALG8, ANP32A, AOX1, AP1S1, AP3S2, APMAP, APOE, APOF, ARHGEF18, ARHGEF3, ASAP1,
ASRGL1, ATP2B1, ATP6V0A2, ATP6V1D, B3GALT4, BTF3P11, C2CD5, C5, CA14, CALU, CAPN10, CAV2, CBLL1, CCDC86, CCL25, CCND1, CCND2, CD4, CD40, CDC14B, CDH3, CDHR1, CEBPD, CEP104, CEP76,
CFH, CHAC1, CHCHD7, CHMP4A, CHRNA9, CLN5, CLOCK, CNTN1, COL8A2, COPS8, CPA4, CPD, CPED1, CROCC, CRY2, CRYGB, CRYGC, CTF1, CTRB2, CYLD, CYP2W1, DAPK1, DCAF10, DCTD, DNAH9,
DNAJC16, DNM1L, DNMT3L, DPM2, DRD2, DSE, DSG1, DTL, DYNC1LI2, DYNC2LI1, EHD1, EI24, EMC7, EMX1, EPN2, EPOR, ERLIN1, ETV2, FBXL12, FBXL6, FBXO9, FGF14, FOXRED2, FRY, FSCN1,
FUT1, GALR2, GAPDH, GCLC, GDI2, GREM2, GRID2, GRIK1, GTSE1, GYS1, H2BC8, H3C3, H4C1, HCRT, HECW1, HLA-DRA, HLF, HSD17B11, HUS1, HYAL4, ICA1, IKZF1, ITGA4, ITGA7, JPT2,
JUN, KCNJ5, KIF2C, LAP3, LINC03124, LONP2, MAIP1, MAP2K2, MARS1, MEIS3P1, MNAT1, MT1G, MTCL1, MTMR7, MVB12B, NBR1, NCR3, NEUROG3, NOP14-AS1, NPEPL1, NPHP4, NR3C1, NR4A1, NSUN5, NUBP2,
PAX4, PHKB, PLCE1, PLXDC1, PLXNA1, PNP, PODXL, PPARG, PPP1R14B, PPP2R5D, PRKAG2, PROS1, PRX, PSMG1, PSPH, PTK2B, PTPRC, RAD50, RBM15B, RFX1, RGS5, RIMS2, RPA1, RPA2, RREB1,
RTN3, SKP1, SLC22A1, SNCA, SPPL2B, SRC, STEAP1B, STXBP2, TAF1A, TAF1D, TAF6, TJAP1, TMEM230, TNFAIP8, TP53, TRAM2, TRAP1, TRAPPC3, TRPM3, UBQLN2, UNC93B1, VWA7, WASHC3, ZNF821, ZWINT

Down-regulated or lower (150):
ACAA2 ACTR5 ACYP2 ADAM5 ADCY1 ADCY2 ADGRA2 ADGRE3 ADRB2 AGGF1 AGK ALAD ALOX12 ALOX12B AMBN AMD1 AMH ANKHD1 ANO10 ANXA2 ANXA3 APC2 AQP9 ARHGAP25 ARL1
ASNS ATF4 B4GALT7 BABAM2 BBLN BCAR3 BCAT1 BCL2L1 BCL6 BCLAF1 BLVRA BMP1 BRAP CACNA1C CADM4 CALD1 CALR CASK CCL8 CCZ1 CD86 CDC16 CDC5L CDH18 CETP
CHRNA3 CHRNA4 CHST3 CIAPIN1 CLTB CNN3 CNOT2 CNOT4 CNPY2 COL4A6 COL5A1 COPB2 COPZ1 COX5B COX6A1 CR2 CREBBP CRYBB1 CYLD CYP1A1 CYP2A7 CYP2C9 DBN1 DDOST DDX27
DDX3X DEGS1 DNAJC1 DNASE2B DSCC1 DTNB EED EGFL6 EGFR EIF3H EPS15 EPS8L2 EXOSC2 EXOSC4 FERMT2 FLAD1 FLJ11292 FOLH1 FRAT2 FUT9 FXYD3 GABRG2 GAPDH GFAP GFI1B
GMIP GNPAT GOLPH3 GPX7 GTF2E2 GTF2H4 GUCY1A2 H2AC4 H2AC6 H2BC9 HADHA HDLBP HLA-DMA HLA-DRB6 HMGCS1 HPCA HSD17B12 IKBKE JMJD6 KIF14 KIFBP LAMA3 LRRC41 LYRM1 MAPKAPK2
MBTPS1 MELK NENF NTRK2 OXCT1 PLEKHJ1 PLSCR1 PSG6 PTK2 PTPRC RAB31 RAI14 RECK SACK1E SPAG7 ST6GALNAC2 STAT5B STK25 TEDC2 TGFBR2 TIMM17B UBE2L6 USP7 ZC2HC1C ZDHHC6

Gene list: CPC006 PC3 24H-BRD-K64642496-40.0
